SRMS
Homo sapiens, Harmonizome dataset CM4AI KOLF21J CRISPRi Gene Perturbation Atlas

src-related kinase lacking C-terminal regulatory tyrosine and N-terminal myristylation sites.  (NCBI Entrez Gene Database, 6725)

Set type: gene perturbation
Association: gene-gene perturbation associations by differential expression of gene A following perturbation of gene B
Measurement: gene expression by RNA-seq

Increased expression (246):
CSP2 STKLD1 HLA-DPA1 ARSI RP1 FGF9 BTNL9 GLB1L2 FCGBP CRYGB ITGA11 LPAR5 GIP AHSG CD27 SPMIP8 FAM81B KCNAB3 GBA3 TXLNB OTOGL CTSS GAGE10 TRIM7 CABCOCO1
ZC3H11A ADAMTS18 CBARP LRG1 CLEC19A OLIG2 SNTN GJB5 HORMAD2 OR52H1 LIPN SDR9C7 BTN1A1 GFRA3 SLC35G5 NOXO1 WNT3A DEGS2 TRIM74 ARHGEF15 SMIM38 LGALS4 VCX CPLX3 HMX3
TMC2 SPX EVPL STAP1 TLDC2 MPL TRPC5OS RFPL2 OTUD6A GNAT1 C9orf152 TNS4 SLC28A3 COPZ2 HBZ NT5E ATOH8 ABCG4 LINC02798 RAX2 CYP21A2 PNLIPRP2 ADGRG7 HTRA4 DUSP8
KRT80 TMPRSS4 AP1AR SLC25A2 LTB4R2 C3AR1 SULT1B1 CFAP97D2 RAMACL SPAAR ACP7 SMIM31 CFAP157 CPLANE2 RTL5 CCDC9B SQOR SRPK3 CFC1 POU2F3 CHRD NXPE4 PCDHA6 CAPN14 ACOT1
LIPJ FAM3D P2RY6 COL7A1 CHRND DSG1 HPR EXOC1L ARMC12 FMR1NB S100G CDSN CCR3 TMEM179 SPDYC BHLHA9 OR2A14 SIM2 COLEC10 MBOAT4 SLC6A17 FAM177B SPINK9 HUS1B RSPH10B
ENTPD3 IFNL4 EVPLL SAFB2 ADAM2 SLC7A9 LRRIQ3 VAX2 CCDC154 ZSCAN4 RGSL1 CEBPA TNR GRK7 CLRN1 ANKRD61 PPP1R14D CNGB3 CISH SEL1L2 NYX OR13G1 C1orf105 KCNA2 SRD5A2
BTG4 SLC36A3 HIGD2B INCA1 NT5C1B FBXO45 TBX1 TBX2 SLCO2B1 LY96 SLC4A1 SLC17A8 SMIM19 NTN5 ITGAL DES TBPL2 SSX1 EPX ANXA1 DNAJB6 FADS6 CYP3A43 MSLN PRAP1
CYP2C19 VCAM1 ACTR3C CHRM4 MAEL PGM5 DAND5 SOST TMEM184A NEUROD2 GALNT5 GPR179 NTSR2 OR6B1 IL33 NTSR1 ANGPTL6 C9orf57 ASAH2 DTYMK CTSV TENT5C CIDEB ZNF428 USP37
CHRM2 AADACL3 CTF1 NCAPH2 PRRG1 FLCN LOC107985101 ZNF675 RPP30 NFRKB TTI1 B4GALT5 KIF1C-AS1 TIMM23B SEL1L3 CSNK2B USH1G NCAPD3 MRPL38 TMEM230 MOB4 CHPF2 TXNRD3 ATP7B C10orf143
GSTA4 ADAM9 BCCIP BABAM1 SYNPO2 ZNF462 TMEM117 ATP6V1C1 NDUFA11 TUBGCP6 PLD1 GART NIN FARSB MGST3 RPS26 DNAH11 ODAD3 KRTCAP2 SEC11A LANCL2

Decreased expression (106):
CD101, SUMO4, SLC5A5, HNRNPA1L2, RGPD1, TFF3, CFAP58, RUMY1, ARHGAP42, SLC4A9, GLRA3, LIX1L, PRSS35, LGR5, GNAL, OVCH2, TNFSF4, TMEM221, STAG1, NIPSNAP3B, AKAP13, DNAI7, GOLGA6L10, ACTA2, DUSP9,
LEKR1, MPPED1, OAF, TFEB, PI4K2B, TOMM34, GGACT, BBS5, FIGN, OR2A7, SIX1, ATP6V1F, TNS1-AS1, NTNG2, IGDCC3, TBC1D14, SULT1C4, CEP128, C11orf16, MANSC1, ALOX15B, LAMB2, ANKRD53, FNDC9, VSTM5,
GRIK3, SLC17A6, FAM228B, CDX4, JAKMIP1, CEBPD, ACADS, CFAP300, FDFT1, SOS1, EXOC4, SH3GL1, MAP1LC3B2, PPP1CA, BIRC5, EML2, NEBL, HIP1R, DHX35, ACSL6, CPXM1, UBE2C, NUDT3, KDM8, ERI3,
MBTPS2, ASTE1, RARG, MTF1, NPY5R, FSTL3, RSL24D1, MED27, RGS3, DIAPH3, ACKR3, ZNF718, NOTCH1, MGAT1, TEX15, DECR2, B2M, NKAIN3, ESR2, XIAP, CCDC81, CRELD2, HBP1, MATR3, KLHL12,
SMG6, MKI67, FKBP15, ATXN7L3B, CCNY, FAM3B
